Organism: Homo sapiens
Source: Enrichr library LINCS L1000 Chem Pert
Set type: genes differentially expressed after treatment with a drug or compound
Resource: https://clue.io/

Up-regulated or higher (42):
ACSF2, ADH5, ADSL, AMHR2, ANP32A, APOE, ASRGL1, C2CD5, CASP10, CBLL1, CCDC144A, CDC14A, CDHR1, CREB1, CRTC3, CRY2, CTRB2, CYP2W1, DCAF10, DTL, ERLIN1, GRID2, HSD17B11, IDH2, IDUA,
IGF1R, IGFBP1, JUN, KCNK5, KIAA0894, MAIP1, NR3C1, OR2B2, PTK2B, PTPRC, RBM15B, RFC5, RRP8, SMC1A, SNCA, STX1A, ZNF329

Down-regulated or lower (22):
- RAI14 (retinoic acid induced 14)
- KIFBP (kinesin family binding protein)
- CRYBB1 (crystallin beta B1)
- CNTLN (centlein)
- GFI1B (growth factor independent 1B transcriptional repressor)
- DNAJC1 (DnaJ heat shock protein family (Hsp40) member C1)
- HLA-DRA (major histocompatibility complex, class II, DR alpha)
- HNRNPH2 (heterogeneous nuclear ribonucleoprotein H2)
- ACTR5 (actin related protein 5)
- CADM4 (cell adhesion molecule 4)
- DCAF8 (DDB1 and CUL4 associated factor 8)
- LYRM1 (LYR motif containing 1)
- ZC2HC1C (zinc finger C2HC-type containing 1C)
- EIF4EBP1 (eukaryotic translation initiation factor 4E binding protein 1)
- OXCT1 (3-oxoacid CoA-transferase 1)
- ZNF862 (zinc finger protein 862)
- DAXX (death domain associated protein)
- CDV3 (CDV3 homolog)
- LSR (lipolysis stimulated lipoprotein receptor)
- FERMT2 (FERM domain containing kindlin 2)
- PHGDH (phosphoglycerate dehydrogenase)
- FAM13A (family with sequence similarity 13 member A)

Gene list: CPC012 PC3 24H-BRD-K61776140-10.0
